Organism: Homo sapiens
Source: BioGRID ORCS
Library: Avana (CRISPRn, knockout, Cas9)
Format: Pool, negative selection
Genes scored: 17670
Analysis: CERES
Hit criterion: Score.2 (FDR) < 0.05
Study: Meyers RM (2017), PMID 29083409

Hits (1623):
RAN, EEF2, POLR2L, PSMB6, TBC1D3C, AIRIM, RPL12, BUB3, RPL37, SARS1, SS18L2, RPS11, PSMB3, RPL23, MMS22L, PDCD2, TXNL4A, CDC123, SNRPB, MYC, ESPL1, CDC45, WDR75, PCNA, RPL9,
CDCA8, RPL11, MED30, WDR82, RPL4, POP5, DPAGT1, RRM2, YRDC, SPC24, DYNLRB1, FARSB, SNRPD1, LSM2, SNRNP200, VPS25, POLR2J, HAUS1, WDR43, RPS20, GINS2, TCP1, DONSON, FAU, DDX49,
DBR1, RPL3, TBC1D3H, CHAF1B, PSMA3, POLR3K, PSMD7, RPL27, ANKLE2, PFDN2, NCAPG, SNRPF, TRMT112, NIP7, POLR2I, CENPW, POLR1C, WDR18, SRSF2, ATP6V1F, RPS6, KPNB1, RPAIN, NOL10, RPS29,
RNGTT, XRCC6, ZNHIT2, VHL, RPA2, FBL, CDK7, PDRG1, PSMD14, CDK1, SUPT6H, POLR3H, THAP1, PMPCB, TUBB, PRPF8, DDB1, RPP21, RACK1, SF3A1, PSMA6, PRELID1, WEE1, KIF11, NACA,
POLR3A, NCBP2, COPG1, SRSF7, DHX37, RPS15A, UTP4, CDC20, AARS1, PAFAH1B1, SNRNP25, ATP6V0C, PELP1, MASTL, XAB2, NEDD1, RNPC3, RPS13, CCT3, NUP43, CDC27, CRCP, POLR2E, RPL19, COPB1,
DNAJC17, PHF5A, EIF3G, CCNA2, DHX33, BRF2, UTP15, SMU1, BUD31, NELFB, RRM1, PSMB4, SF3B5, GTPBP4, ELOB, RPS28, SNAPC1, INTS3, EIF2S1, TOP2A, LUC7L3, MED11, RPS3, ETF1, HNRNPK,
EXOSC8, CDC5L, CHMP6, TINF2, MAK16, HSPE1, SLC39A7, MIS18A, COPS6, MARS1, RFC2, GINS1, SNRPD2, CCT4, AFG2B, GEMIN5, POLR2B, TBCB, H3C15, SF3B1, LONP1, OSGEP, TAF6, YARS2, KIF18A,
ELP5, SRBD1, ZMAT2, RUVBL1, SF3B3, SOD1, RUVBL2, MAD2L2, YARS1, RPLP2, ARMC7, SNRPE, POLR3B, PCBP1, RPL35, ALDOA, FOXD4, EXOSC6, NUS1, SNRPA1, RBM22, POLD3, RPS9, PFDN1, SAE1,
CPSF4, CIAO2B, SF3A2, RMP64, RPL32, SBDS, LTO1, MDN1, PRPF31, HAUS5, TSR1, TAF1C, TIMM10, PSMB5, ALG2, NFS1, POLE2, LSM7, RPS19, CDC16, PDAP1, RPL10A, LRR1, EIF4A1, INTS11,
BUB1B, H2BC11, DUT, ANAPC4, RPA1, POP7, CLTC, PRMT5, TTI2, RPL7A, PRPF38B, GSPT1, SNAPC5, PSMA1, WDR77, PSMG4, YJU2, RBM25, CDAN1, POLR2C, DTYMK, PDCD11, USP5, ATP6V1B2, ATP6V1G1,
MED8, TUBGCP2, TARS1, MCM7, RFC3, URB1, EIF1AD, RPL31, NUDT21, PPWD1, CIAO3, CIAO1, SRSF3, GPN2, EIF5, POLR2A, EIF3CL, ANAPC11, TRRAP, SF3B4, PMPCA, CLNS1A, SNAPC3, SFPQ, PLK1,
RPL18, BOP1, VCP, CFAP298, DTL, ZPR1, CENATAC, DDX41, TRIAP1, GPN3, C19orf53, SMN2, RPL24, PCBP2, EIF6, NIFK, CNOT3, CEP43, UBTF, EXOSC4, PCF11, KARS1, HDAC3, ATP6V1A, CNIH4,
LSM8, RPL17, DAD1, CPSF1, RPS25, SAP18, SMC2, RPS8, PRPF19, PRPF38A, KRI1, TRAPPC1, THOC3, PRIM1, MARS2, DDX56, KANSL3, HEATR1, ATP6V0B, YJU2B, CDC7, RACGAP1, ZBTB11, RCC1, XPO1,
PUF60, ATP2A2, CWC22, RPS16, TNPO3, PAK1IP1, TOMM22, ROMO1, NOL6, TIMELESS, RPLP0, RIOK1, CSNK2B, NCAPG2, WDR74, SDE2, RRS1, TPX2, DHDDS, EFTUD2, ST20-MTHFS, LETM1, U2AF2, RPP40, MCM2,
RPL6, RBM8A, PTPN23, RPL36, RPAP1, BYSL, NOTCH2NLA, RPL27A, PSMA7, UBL5, DNM2, XRN2, PRPF6, UTP20, IMP3, CHAF1A, MCM5, HYOU1, AFG2A, GUK1, SNAPC2, ARL2, RPL18A, NUDT4, HNRNPM,
ANAPC2, EIF3B, RPS12, TAF8, EXOSC10, VPS41, CRKL, SF1, GTF3A, RPP30, AK6, WDR5, RFT1, WBP11, PPP1R2, LYRM4, INTS9, SPOUT1, PMF1, POLR1A, NUP85, CDC23, RAD9A, MRTO4, NSMCE3,
ELL, OIP5, PSMA5, UTP3, NUP205, HNRNPU, RSL24D1, DDX23, EIF3A, MTBP, YKT6, POLR2D, TELO2, BIRC5, SYF2, NAA50, EIF3E, SAP30BP, RPN1, HNRNPC, ZMAT5, MAT2A, SUPT5H, NVL, CDC37,
NOB1, DENR, DHX8, UBE2M, PRC1, POLR1F, CDC40, ELP1, NOC3L, INCENP, SPC25, EIF3I, CCDC86, SRP14, CHMP2A, TMED7, NOP9, DYNC1I2, MTREX, NOP58, PRPF40A, GRPEL1, SF3B2, CDK9, CEP131,
TUT1, DCTN6, HINFP, PFDN6, TOMM40, ATP1A1, CHMP5, NUDC, MRGBP, FNTB, DCTN5, RPL8, CLP1, RABGGTA, ACTR2, MRPL21, CTCF, SART1, BUD23, SMC4, CHERP, RGPD6, LAMTOR4, MTPAP, AURKB,
USP36, HNRNPH1, IK, PPP2R1A, ELP6, RPL14, DHX15, CCND1, UBE2D3, IPO9, WDR1, XRCC3, XPO5, CHORDC1, TRAPPC8, GTF2A2, IARS2, RBM17, WARS1, SNRNP27, PPP2CA, SETD1A, DHPS, H2BC13, NCAPD3,
EIF4A3, RPN2, COPA, NUP93, RPA3, PAM16, POLE, RIOK2, SON, CYP2A13, RBM39, NOC4L, MIS18BP1, TONSL, NOL9, COPS5, NMT1, TAF7, SMG1, GGTLC2, DNAJC9, MCM4, COG3, TTC27, EIF2B3,
KIF23, METTL16, EBNA1BP2, NHP2, PRMT1, DPH3, NOM1, TRNT1, RPL37A, TERF1, PSMD3, RAD51D, ARIH1, RNPS1, SNU13, MTOR, CCT2, HSPA5, EEF1A1, NOP16, TAMM41, SMG6, FAM86B1, SEC61A1, TXN,
INTS6, GINS3, IMP4, RPS24, HARS1, ORC6, NCBP1, PHB1, SSU72, TERF2, PSMC3, MRPL49, CDT1, CRNKL1, NDUFB6, PSMC5, ACTR1A, ECT2, NOP56, ICE1, INTS4, RPL23A, KIN, LAMTOR2, MLST8,
EXOSC2, PWP2, CKAP5, DNM1L, RBM14, MRPL33, CUL2, RBM28, TUBB8, RPS3A, NOL7, EEF2KMT, SLC7A6OS, TBCC, RNMT, PSMD4, KTI12, ACTL6A, PPP1R15B, GARS1, PSMD6, CHEK1, RPS14, PLA2G10, DDX55,
GRWD1, NARS1, RPL7, DDX47, SUPV3L1, NUP88, COPS3, TBCA, ILF2, ZNF830, PPP4C, SNF8, SMC3, NOP10, FMC1-LUC7L2, CHD4, NDC80, RPL13, ATP5ME, TRAPPC4, CYC1, RSL1D1, PSMA2, NAA15, PPP1R10,
WDR55, POLR2F, CARS1, GTF2B, RPS2, HSPD1, HSPA9, RPS18, SNRPC, UBR4, TANGO6, PPIL4, FBXO5, RTCB, POLR1H, ANKRD20A2P, SSRP1, BRD4, SF3A3, PHB2, IARS1, MFAP1, RBM48, MYBBP1A, ELP3,
PPP1R7, RRN3, MST1, FAM25G, NLE1, RPP14, PSMD1, SURF6, COPB2, SYMPK, TRAPPC11, NOP2, PSMG3, MVK, RPL26, PAGR1, INTS1, NSMCE1, FEN1, SLU7, ILF3, BRIX1, GNB1L, ACTR8, SNRNP35,
MMS19, EIF3D, EIF2B4, CAPZB, RPLP1, RAD51C, ADSL, ZNF574, RCL1, NELFA, EP400, POLR2H, DCTN3, AQR, SEH1L, CDC6, NOP14, PSMC2, KRR1, RBM4, MAU2, SNW1, PSMA4, NUTF2, CUL1,
PRPF3, COPZ1, SENP6, RPS17, TAF5, RNF4, VARS1, KATNB1, CCNH, PSMB1, CCT5, SRSF1, MED1, THOC1, KRABD5, PPP6C, NDE1, BARD1, TICAM2, PI4KA, MRPS21, H3C13, RAE1, DDX24, THOC7,
TPI1, PLK4, UPF1, MED6, RBM19, UFD1, TUBG1, GGPS1, TRAIP, ESS2, POTEG, PDCD5, CPSF3, IFITM3, EEF1B2, DDX27, SNRNP40, OR4F4, UBE2N, ARCN1, SRP72, MSTO1, TSPYL5, SEC13, PGD,
CENPK, QARS1, PPAN, EMC3, TEX10, MRPL27, BMS1, MUS81, PYM1, ESF1, GPN1, BUD13, EPN3, CHCHD4, GPS1, ELOA3BP, RPL34, RRP12, RPL15, MRPL57, TRAPPC3, ATL2, BORA, POLR1E, GLE1,
AURKA, PSMD13, TUBGCP5, U2AF1, GNL2, RPS27A, CIAPIN1, ARGLU1, POLR2K, BRF1, MCM3, THAP11, SNRPG, CDIPT, CDK6, REV3L, GRB2, CACTIN, NDUFB4, CMPK1, SARNP, DDX21, PTPMT1, SBNO1, ELAC2,
GAPDH, GTF2F2, RBBP6, PSMD2, MRPS23, MRPL4, KRTAP4-2, JAZF1, STIL, PELO, NPIPA1, CPSF6, PPARGC1B, SMG5, VPS13D, NUP133, DOLK, WDR7, DARS1, RBBP8, INS, RPS15, CAP1, TTI1, NMD3,
PFDN4, ZNG1B, KCMF1, H2BC14, SASS6, PGS1, ATP5MF, TEN1, EWSR1, DDX42, PTPA, GSTT2B, GTF2H4, NSF, NAPA, MPHOSPH10, SNRPD3, ATP5F1D, LSG1, COX7C, PSMG1, GTF2E1, SNRNP70, ALG14, AGAP6,
PABPN1, EIF3F, USP17L5, PSMB2, USP7, KRTAP10-9, PKM, STX4, TACC3, CHCHD1, RANGAP1, UPF2, CFD, MRPL10, AKIRIN2, DDX54, H2BC6, AQP7, NDOR1, PYROXD1, FNBP4, CRK, LSM3, HIRA, TARS2,
CDK4, MUC20, TCOF1, INTS5, URI1, WDR73, CPSF2, EIF3H, MRPL41, DDOST, BANF1, GFER, MED26, ISY1, COPS8, DBF4, DMAP1, GJA3, ZNF207, WDR3, ALG11, ZNF816-ZNF321P, CFLAR, KMT2D, NUP155,
NUCLEOLIN, UBA2, EPRS1, 729574, CYCS, ATP5F1B, CCNB1, SRFBP1, SHQ1, ATP5F1C, THOC5, DPM2, TMEM258, CMTR1, CNOT1, HYPK, MOCS3, HECTD1, UBE2O, PFDN5, NPLOC4, MED9, FIP1L1, PPIL1, NOLC1,
VMA22, KDM2A, MRPL18, RHOQ, TICRR, MIB1, FDXR, HAMP, IPO5, COQ4, MRPS11, POLR2G, HLA-C, USPL1, TLN1, RAD51, WDR46, CCDC59, H2BC4, ZNF492, IPO13, TOP3A, ADAT2, GINS4, PSME1,
EEF1G, KRTAP5-7, TBL3, KRT10, COPS4, ACTB, RABGGTB, SART3, PDCD6, DR1, MOG, UBQLN4, FCF1, DDX51, TMA16, DYNC1H1, EME1, CDCA5, TUBA1C, POLR3D, RBAK-RBAKDN, PARS2, ZNF559, RNF168, HAUS6,
PAXBP1, H2AC20, LCE1C, ISCU, ALG1, NRDE2, TPR, HSPA14, ALG1L1P, TSG101, KLC2, EXOSC3, SNAPC4, HJURP, RPSA, PPA1, EIF2B2, MRPS5, CENPE, ATP6V1E1, POLR3E, MRPL43, BLTP2, ERCC2, ZNG1C,
NCAPD2, CTDP1, PRPF4, CDK2, PSMC6, DCLRE1B, NEDD8, CRIPTO, RPS5, PKMYT1, WDR12, PWP1, PAF1, ERBB2, NXF1, RPE, RBBP4, SPTSSA, NBPF3, GMPS, SNIP1, URM1, SMNDC1, SCFD1, SDHD,
RPL5, MED22, GTF3C1, ERH, ECD, MRPL53, TFAP2C, POLA2, RRAGA, TEDC1, NAF1, IFITM2, NCAPH2, PPM1E, GTF3C6, SYS1, PSMB7, PES1, MZF1, WDR48, TTC4, LINC03124, TIMM44, SRRT, GBF1,
VPS51, MED28, MEPCE, WNK1, CENPT, PRAMEF6, TOMM20, GOLGA6A, NR2C2AP, DNAAF10, UBA52, MVD, SETDB1, IPO7, SPCS3, CENPN, H4C12, MED18, CNOT9, MTRNR2L8, RAD21, SLC35B1, TMEM130, COX17, EIF4E,
POLR3F, KANSL2, ZNF593, ABCE1, VIRMA, NDUFS5, NUBP1, KLF7, INTS7, URB2, COQ2, GNL3, NPAT, EXOSC7, TUBGCP4, RBBP5, CCAR1, SPCS2, UTP18, UQCRH, RPS19BP1, CSTF1, TAF10, RPL38, NPIPB6,
COASY, MED17, KIAA1143, TUBGCP3, JUN, GTF2H1, CHMP1A, RPL41, MRPL14, DDX11, NDUFAF3, SACM1L, METTL1, RPS23, GCN1, EMC7, POLD2, USP10, SNAP23, HMGA1, ZNHIT3, MRPL34, SNUPN, RPL36AL, UQCRFS1,
NUF2, NUP62, EIF3M, ARMC6, USF2, ZBTB17, NDUFA11, PTBP1, HAUS4, UBE2L3, DNAJC8, NFKBIE, HSPE1-MOB4, ATP5F1E, TMSB10, RPAP2, ANAPC5, ATP5MG, CEP192, CPNE7, MCMBP, PPP1R8, MRPL15, RRP7A, TTF2,
RPS7, PNKP, OSTC, EXOSC5, WWTR1, SLC25A10, RBM42, RPL17-C18orf32, NUCB1, OTOP1, EPC2, FNTA, DDX10, BANP, MRPS34, STIMATE-MUSTN1, MED29, H2AX, C8orf33, FXN, RRP15, CDC42, SRRM1, MNAT1, BUB1,
ARGFX, HAUS3, GOLGA8K, ATF4, POLD1, WDR25, KLF5, VPS18, PREB, GAR1, OR2A1, H2AC8, CTNNBL1, FBLIM1, TMED2, TTC1, NAPG, ACTR6, FAM120A2P, CWF19L2, JMJD6, PNPT1, PRELID3B, LSP1, EXOC3,
CTU2, CENPA, SPATA31A6, POU5F1B, CSNK1A1, LTB4R2, DNAJA1, H2AC13, PPP1CA, UPF3A, RCC1L, SRCAP, GALK1, PPIA, BRK1, UBR5, RPF1, NRBP1, GET3, YY1, HSCB, COG4, YPEL5, ANAPC15, PPIE,
POP1, DHX16, SEPSECS, WDR24, AGAP5, POT1, NOPCHAP1, PPP4R2, YBX1, MCM6, UBC, MED4, CSTF3, ISCA2, METTL14, RNF8, RTTN, NFYC, MRPL39, SETD5, ATP5MC1, TARDBP, ACTG1, PRODH, ACD,
SEC16A, UBAP1, NUP153, RPS27, OR11H1, STAT5A, HAUS8, UBE2C, ZBTB35, SCAP, TFDP1, SRSF11, ZNF468, RPUSD3, KIF18B, DYNC1LI2, MRPL55, BCLAF1, CD2BP2, NDUFS2, APOC1, FRG2, MCM3AP, UROD, SFSWAP,
ICE2, C3orf38, LRPPRC, SRP54, TSEN2, MRPS16, NDUFA2, AAAS, PDE4DIP, PIK3CA, SRPRA, GRHL2, FARSA, STRAP, LRRC37A3, TRIT1, QRICH1, PCID2, H2AC12, MKRN1, UBE2H, DDX19A, NUP54, PTPN11, TOR2A,
U2SURP, CINP, EPOP, PAXIP1, NAT10, YAE1, EGLN1, ZFP36L1, AARS2, THG1L, TSEN54, MRPL35, TIMCC, EIF2B1, SAA1, E2F6, TAF1B, NDC1, OR5K2, SMARCB1, ANAPC13, EFL1, LCN10, TGS1, BRCA2,
KAT8, MRPL16, PHAX, DIDO1, DNM1, PSMG2, FOXL2, CFDP1, TP53RK, USH1G, NDUFA8, TRAPPC5, VMA12, CCND3, UCK1, NBPF6, MRPS31, GTF2A1, DRAP1, CADM4, ZNF442, CCDC78, HMGN2, VPS33A, RUMY2,
NOP53, RMI1, UMPS, GPRIN2, MAX, MRPL12, SRSF6, POGZ, MRPL38, RPRD1B, SGO1, OR1J1, PPY, TPT1, COL11A2, NOL8, ABCF1, OR4F21, ZNF511, NDUFA5, ITGB7, SUGP1, STX18, ZC3H8, ORC1,
POLQ, AHCY, HAPLN2, ZNF284, SIN3A, CDC42SE1, IRX3, NDUFB10, PIGH, TFIP11, SOD2, COA7, HSF1, TBCD, LRRC37B, ENO1, AP2S1, PC, ARF4, DBNDD1, PPP1R11, STX5, CLK2, DDX18, PSD4,
ADRM1, SCAF1, PEF1, SUGT1, ZNF506, PDS5A, PTRH1, SDC1, GALP, PALM2AKAP2, ZFP69B, TFAM, DNAJC11, ABCG1, STRIP1, METTL3, OR1E2, NBAS, RREB1, PLEKHN1, MED10, CTPS1, HARS2, OR2T5, KLHL11,
NDUFAB1, MRPL32, GOLGA6L1, ZFP57, YEATS4, C1QBP, WDR83, MEX3A, MDM2, IFT70A, CWC27, MRPS18B, COPE, CEBPZ, DIS3, RNF14, EDC4, MIEN1, STRN, ABHD11, GOLGA6L10, SLC25A3, CHTOP, CFAP20, FDX2,
XYLT2, ISG20L2, NDUFB8, TM7SF2, DPY19L2, TSFM, OVOL2, INTS12, ZCRB1, TMEM184A, ADNP, GPR61, SKIC8, NPB, BCAR1, LSM4, NSA2, PRAMEF5, RBM33, DDX6, TOPBP1, MINDY2, RINT1, TFAP4, OGFR,
C12orf56, SMG8, SLC7A5, CHLSN, VMP1, MRPL54, ANKRD11, SEM1, PLGLB2, EXOC4, RBMXL1, PSMC1, FARS2, SNAI2, RABIF, RAC3, NCOA4, CGB5, TMEM240, PLRG1, ELF3, METTL17, TMED8, XRCC2, PFN1,
AHCTF1, NOL12, BRAT1, MICOS10, CHTF18, RAD54L, THUMPD1, SKA3, DHRS4, ELMO2, OR1D2, WDR26, H2AC4, FERMT2, BOLA2, CHMP7, RRP1, SRP19, H2AZ1, GEMIN7, MKNK1, NUMA1, HDAC7, GEMIN4, ZNF254,
TNNT2, COX10, MYO1H, RPTOR, PRRC2A, HOXC10, MRPS22, IMPDH2, ZNF407, ALYREF, MRPL17, HSD17B12, NDUFAF8, IPO11, C4A, UBE2S, MRPS14, MIPEP, CEP85, SRPRB, VPS28, ANKRD49, FAAP20, RICTOR, PLEC,
NDUFC2, MINDY1, NOC2L, CBX1, C17orf58, ZNF317, NDUFA6, ACTR1B, COX15, WDHD1, GTF2E2, SMC5, AAMP, OR4N2, TKT, WDR70, AFG3L2, KIF15, TIMM29, GEMIN6, ACIN1, TFRC, PSMD11, SNRNP48, USP17L12,
SLMAP, NCKAP1, CACNB3, UBE2I, PPIH, PPIL2, INTS10, TSLIG3B, PIK3C3, GTF2H2C, B4GALT3, COX11, ING3, NAA25, MXRA7, NRF1, HMGCR, DNAJA3, NAGLU, POLG2, LCN6, RFC5, RHPN1, NUP98, NBPF15,
DTD2, PDCL, MANF, MYBL2, TIMM13, DHODH, SOCS3, CEP97, H2BC15, LCMT1, DHX9, STN1, MZT1, MRPL19, FOSL1, CSE1L, CCDC9, ZNF687, NUP160, PGPEP1, EIF5A, EIF3L, HEMK2

Screen: Cell-essential genes in SNU-840
To identify gene hits at an FDR < 0.05, ORCS estimated FDRs for the CERES Avana dataset using customized gold-standard positive and negative sets of genes. The custom positive set included genes essential in at least 90% of cell lines in both the CERES Avana dataset (PMID:29083409) and the 10 lines included in Bertomeu et al. (PMID:29038160). The custom negative set included genes essential in zero cell lines from one of the two datasets and in <=10% of the other dataset.
Cells: SNU-840 (Ovarian Cancer Cell Line)
Setup: Timecourse, 21 Days
Phenotype: cell proliferation
